Gene set: CPC006 MCF7 6H-mk-2206-10.0
Species: Homo sapiens
Database: Enrichr library LINCS L1000 Chem Pert
Set type: genes differentially expressed after treatment with a drug or compound
Resource: https://clue.io/

Up-regulated or higher (112):
ABI2, ACO2, ADCY3, ADH5, AGK, AICDA, AKAP13, AMACR, ANK1, APOC1, APPBP2, APRT, ARFGEF1, ATAD2, ATP2C1, BET1, BHLHE40, BIRC2, BLCAP, BUB1, CACNA1D, CACNA1G, CACYBP, CAPN10, CARMIL1,
CCNF, CD7, CDC14B, CDC20, CEP68, CEP76, CHRDL1, CLEC4A, CLU, COL1A1, CPS1, CRISP1, CRYZ, CSNK1A1, CTC1, CTSZ, CYLD, DACT1, DBP, DCPH1, DHRS12, DICER1, DLGAP4, DNPEP, DSG2,
EBP, ECD, EI24, EIF1AX, ENSA, ENTREP3, EPHX2, ESR1, ETV2, F9, FAM53B, FBXO11, FBXO9, FDFT1, GAR1, GARRE1, GGCX, GNAI2, GNAI3, GPER1, GPR137, GREM2, GRIK1, GTF2H3, GZMH,
HAVCR1, HCCS, HFE, HIGD1B, HK1, HLA-DOA, HSPA1A, HTR5A, HTRA2, IL17RC, INE1, ITPR1, LHCGR, LRP3, LSM14A, MIA2, NAXD, NOTCH1, NVL, OGFRL1, OXA1L, PCGF2, PDLIM2, POU5F1P4, PRAF2,
PRG4, PRP4K, PRR14, PSMA7, PTK2B, QKI, RHAG, SMNDC1, SORBS3, TAOK1, TLCD3A, UBR5

Down-regulated or lower (37):
ZYX, HFE, XPNPEP2, ASF1A, ZNF79, CRYGC, ZSCAN16, CADM4, ITSN1, ICAM3, ATP5MJ, DNAJC1, DPP6, CLASP2, CD24, ZNHIT3, GORASP2, EML3, SESN1, ZNHIT6, EPS8L1, ZSCAN12, NUSAP1, TMEM258, ZZEF1,
CDC7, ZNF783, FNBP1, NIPSNAP2, CLEC1B, APOOL, IDS, ZNHIT2, ALDH6A1, ALDH9A1, STUM, PPAN
